CPC001 HA1E 24H-ag 556-10.0
Homo sapiens, Enrichr library LINCS L1000 Chem Pert

Set type: genes differentially expressed after treatment with a drug or compound
Resource: https://clue.io/

Up-regulated or higher (74):
- BTF3P11 (basic transcription factor 3 pseudogene 11)
- ASRGL1 (asparaginase and isoaspartyl peptidase 1)
- ENPP1 (ectonucleotide pyrophosphatase/phosphodiesterase 1)
- PTK2B (protein tyrosine kinase 2 beta)
- PLS1 (plastin 1)
- MTMR2 (myotubularin related protein 2)
- CDC42EP3 (CDC42 effector protein 3)
- PLCE1 (phospholipase C epsilon 1)
- LOC100499177
- ADH5 (alcohol dehydrogenase 5 (class III), chi polypeptide)
- CD81 (CD81 molecule)
- GLS (glutaminase)
- EPN2 (epsin 2)
- ANKRD12 (ankyrin repeat domain 12)
- C5 (complement C5)
- MLNR (motilin receptor)
- RBMS1 (RNA binding motif single stranded interacting protein 1)
- CCDC144A (coiled-coil domain containing 144A)
- ACTG1 (actin gamma 1)
- APOE (apolipoprotein E)
- SMC1A (structural maintenance of chromosomes 1A)
- MNAT1 (MNAT1 component of CDK activating kinase)
- CYP2E1 (cytochrome P450 family 2 subfamily E member 1)
- EP300 (EP300 lysine acetyltransferase)
- APOC1 (apolipoprotein C1)
- CLIP1 (CAP-Gly domain containing linker protein 1)
- ACSF2 (acyl-CoA synthetase family member 2)
- CCL25 (C-C motif chemokine ligand 25)
- NR0B2 (nuclear receptor subfamily 0 group B member 2)
- FRS2 (fibroblast growth factor receptor substrate 2)
- IL6ST (interleukin 6 cytokine family signal transducer)
- APEH (acylaminoacyl-peptide hydrolase)
- OSGIN1 (oxidative stress induced growth inhibitor 1)
- CRTC3 (CREB regulated transcription coactivator 3)
- CDC14B (cell division cycle 14B)
- SNCA (synuclein alpha)
- IMPG1 (interphotoreceptor matrix proteoglycan 1)
- ADCYAP1 (adenylate cyclase activating polypeptide 1)
- MARK1 (microtubule affinity regulating kinase 1)
- SLC27A3 (solute carrier family 27 member 3)
- FSCN1 (fascin actin-bundling protein 1)
- CPD (carboxypeptidase D)
- FBXO9 (F-box protein 9)
- GOLGB1 (golgin B1)
- FAM234B (family with sequence similarity 234 member B)
- LOX (lysyl oxidase)
- MBNL1 (muscleblind like splicing regulator 1)
- GSDME (gasdermin E)
- AMDHD2 (amidohydrolase domain containing 2)
- ERLIN1 (ER lipid raft associated 1)
- UBR5 (ubiquitin protein ligase E3 component n-recognin 5)
- CLEC11A (C-type lectin domain containing 11A)
- ATP6V0E1 (ATPase H+ transporting V0 subunit e1)
- ANXA11 (annexin A11)
- ITGA5 (integrin subunit alpha 5)
- CEP76 (centrosomal protein 76)
- RENBP (renin binding protein)
- SDHAF3 (succinate dehydrogenase complex assembly factor 3)
- QTGAL (queuosine-tRNA galactosyltransferase)
- CHEK1 (checkpoint kinase 1)
- CPA4 (carboxypeptidase A4)
- ACP1 (acid phosphatase 1)
- PKP3 (plakophilin 3)
- TGM1 (transglutaminase 1)
- PPP2R5D (protein phosphatase 2 regulatory subunit B'delta)
- CSF3R (colony stimulating factor 3 receptor)
- ITPR2 (inositol 1,4,5-trisphosphate receptor type 2)
- IL16 (interleukin 16)
- ITGA6 (integrin subunit alpha 6)
- CD40 (CD40 molecule)
- YJU2 (YJU2 splicing factor homolog)
- CDHR1 (cadherin related family member 1)
- CRY2 (cryptochrome circadian regulator 2)
- ZSCAN32 (zinc finger and SCAN domain containing 32)

Down-regulated or lower (62):
- ADSL (adenylosuccinate lyase)
- AK2 (adenylate kinase 2)
- AKIRIN2-AS1
- AKR1A1 (aldo-keto reductase family 1 member A1)
- AKR1C1 (aldo-keto reductase family 1 member C1)
- ALDH6A1 (aldehyde dehydrogenase 6 family member A1)
- AP1M2 (adaptor related protein complex 1 subunit mu 2)
- APOOL (apolipoprotein O like)
- AQP1 (aquaporin 1 (Colton blood group))
- ARMC1 (armadillo repeat containing 1)
- ART3 (ADP-ribosyltransferase 3 (inactive))
- BICD2 (BICD cargo adaptor 2)
- CAD (carbamoyl-phosphate synthetase 2, aspartate transcarbamylase, and dihydroorotase)
- CALU (calumenin)
- CCNC (cyclin C)
- CDH10 (cadherin 10)
- COPE (coat protein complex I subunit epsilon)
- CRHR1 (corticotropin releasing hormone receptor 1)
- CRNN (cornulin)
- CSPG4 (chondroitin sulfate proteoglycan 4)
- DHRS2 (dehydrogenase/reductase 2)
- DHRS7 (dehydrogenase/reductase 7)
- DUSP22 (dual specificity phosphatase 22)
- FBXO11 (F-box protein 11)
- GMNN (geminin DNA replication inhibitor)
- GPR88 (G protein-coupled receptor 88)
- GYG2 (glycogenin 2)
- HCN2 (hyperpolarization activated cyclic nucleotide gated potassium and sodium channel 2)
- HEBP1 (heme binding protein 1)
- HLF (HLF transcription factor, PAR bZIP family member)
- HLTF (helicase like transcription factor)
- HMGCS1 (3-hydroxy-3-methylglutaryl-CoA synthase 1)
- IGFBP6 (insulin like growth factor binding protein 6)
- IKBKB (inhibitor of nuclear factor kappa B kinase subunit beta)
- IL1R1 (interleukin 1 receptor type 1)
- IL27RA (interleukin 27 receptor subunit alpha)
- KLF9 (KLF transcription factor 9)
- LCK (LCK proto-oncogene, Src family tyrosine kinase)
- MCUR1 (mitochondrial calcium uniporter regulator 1)
- MFNG (MFNG O-fucosylpeptide 3-beta-N-acetylglucosaminyltransferase)
- NFIB (nuclear factor I B)
- NOTCH1 (notch receptor 1)
- NR2E3 (nuclear receptor subfamily 2 group E member 3)
- NTRK2 (neurotrophic receptor tyrosine kinase 2)
- ODR4 (odr-4 GPCR localization factor homolog)
- OPLAH (5-oxoprolinase, ATP-hydrolysing)
- P4HA2 (prolyl 4-hydroxylase subunit alpha 2)
- PIK3C2B (phosphatidylinositol-4-phosphate 3-kinase catalytic subunit type 2 beta)
- PLEKHH3 (pleckstrin homology, MyTH4 and FERM domain containing H3)
- PVR (PVR cell adhesion molecule)
- QTGAL (queuosine-tRNA galactosyltransferase)
- RASA1 (RAS p21 protein activator 1)
- RGS2 (regulator of G protein signaling 2)
- SLC37A4 (solute carrier family 37 member 4)
- TENT4A (terminal nucleotidyltransferase 4A)
- TERF2IP (TERF2 interacting protein)
- URI1 (URI1 prefoldin like chaperone)
- XBP1 (X-box binding protein 1)
- YRDC (yrdC N6-threonylcarbamoyltransferase domain containing)
- ZNF783 (zinc finger protein 783)
- ZNF79 (zinc finger protein 79)
- ZNHIT2 (zinc finger HIT-type containing 2)
